# CRCGN013_HEPG2_24H:K09

Organism: Homo sapiens
Source: Harmonizome dataset Carcinogenome Chemical Perturbation Carcinogenicity Signatures
Set type: small molecule perturbation
Association: gene-small molecule perturbation associations by differential expression of gene following small molecule perturbation
Measurement: gene expression by L1000 assay

vorinostat 5.0 um perturbation at 24 h in HEPG2 (Carcinogenome)

Increased expression (752):
CDPF1, DNM1, ZDHHC6, ST3GAL5, CBR1, ALDOC, FOXO4, UBE2L6, STX1A, SKIC2, POLD4, TAC4, HMG20B, PLA2G15, H2BC21, H2BC12, AMDHD2, PTPN1, GNAI2, DFFA, MCOLN1, LGMN, STXBP1, CARMIL1, HMOX1,
ALAS1, TBC1D10C, CCND3, TCEA2, TIMP2, TMCO1, STIMATE, NIT1, TMEM50A, ARFIP2, CGRRF1, FCHO1, ZFP36, DYRK3, HERC6, DUSP6, PLCB3, LSR, SLC25A4, TNFSF9, NME7, INTS3, PPP1R13B, COG7, ANO10,
MLLT11, COG2, EGR1, RTN2, LRP10, PIK3R4, ABHD4, RSU1, BAD, H1-2, CNPY4, KCTD13, CLEC16A, SETD3, TXNL4B, RPS6KB2, CCL3L3, DCAF10, NFKBIL1, TERF2IP, ADGRL1, WDR44, BLMH, ABHD6, H2AC6,
MALT1, CALM3, PRKCD, GOLGB1, NOL3, PRR15L, PDE6D, AKAP8L, SLC25A44, CSRNP2, PPARD, NPDC1, BORCS6, SHARPIN, H2BC5, MNAT1, TARBP1, GRWD1, TUSC2, EPN2, ATG2A, ATP6V0B, ATP6V1E1, SPSB3, GNAI1,
KIF5C, KCTD17, CCDC92, GFOD1, NR1H2, AMN, ZBTB22, RAB21, FKBPL, SNAP29, MXI1, SNAPC2, SETD1A, TESK1, TLE6, AARS1, MVP, UNC93B1, PRR13, FGD6, GET1, CYTH1, CYCS, ZNF768, CTBP2,
APBB1, PHF1, ELAVL3, KHDC4, TCF15, ATP6V1D, SLC2A6, PMAIP1, HSPA1A, IFI6, CREG1, P4HTM, IFI27, ZNF646, PFKM, GCDH, WDR19, RAB11FIP1, SIN3B, SH3BP5, TRAPPC6A, ZFC3H1, GSDMB, BNIP3L, LIN37,
TTLL3, SEMA6C, ABCF3, MBOAT7, YJU2B, ZNF205, STAT3, PBXIP1, HPSE, MTCH1, RND1, ADRB2, MARCHF2, SDK2, PTK2, ABHD8, FAM117A, MAPK8IP2, TYW2, TUBA4A, CCL4, DAPK3, CCNA1, H2BC9, MAPK3,
SERTAD3, RMC1, SIGIRR, GPR162, DMPK, CALCOCO1, ANKS1A, FOXO3, ROGDI, ID2, TRIM62, SYP, ZCCHC14, LRPAP1, CITED2, MKNK1, TUFT1, PPFIA3, GDE1, SLC35A1, GTF2A2, PRR14, PLPPR2, SLC8B1, PRUNE1,
ZFTRAF1, CPM, TEAD3, GNB5, GDI1, ARF3, HECTD3, DNALI1, BAMBI, GIPC1, RGPD1, CLBA1, HINFP, LIAS, ROM1, H2AC19, SLC50A1, SYNGAP1, SPATS2, MSH5, TNFSF12, DRC9, SLC25A28, H2BC4, WDR47,
PAIP2B, ENPP4, GOLGA7, H2AC25, CYP21A2, DHX29, CNNM4, PTMS, CCDC71, EFHC1, ARMCX5-GPRASP2, RBBP5, PPP1R16B, RNF25, SPEG, CATSPERH, AKAP8, TSPYL2, TM7SF2, IQCC, CD9, TBXA2R, VAMP7, YPEL5, PAOX,
IP6K1, CALHM2, TCFL5, DHX16, RUSC2, INTS5, PIM2, TRAFD1, CACNA2D2, DNAJB5, CLPTM1, SPATA7, RND3, PHKG2, ELP4, MOSPD3, DOC2A, BACE2, ANAPC2, PIK3R2, DKKL1, DNAJB2, ABCA7, RIC8A, PALM,
ZBTB48, RAB29, ATP10D, GPAA1, GABARAPL2, BBC3, P3H2, TRIM11, CPSF4, NUCB1, DNAJB1, ARL3, PIP5K1C, NDRG1, MLEC, CAB39, QRICH1, EFCAB14, ORMDL2, DCAF6, ZNF7, WHR1, IRF3, UNC13A, IRF9,
NOSIP, DOHH, MACO1, CORO1A, MAPRE3, ZMIZ1, PIK3R3, CLSTN3, RIPK1, CHMP1A, RCE1, NECAP2, IFT57, TWF2, SLC25A14, PIAS3, SNPH, AMOTL2, CABP1, TNNT1, CASP9, ASB6, ACBD4, NAB2, MAST3,
CMTR1, AKIP1, DHDDS, ATP6V0C, AAMDC, CBX4, MAPKAPK2, HLA-E, USP18, CYP2A13, IL10RA, PIK3CA, GSTP1, PCSK1N, GLCE, FABP3, IZUMO4, CYP17A1, TOP6BL, PI4K2A, ARHGEF9, CACNB3, SHC1, NLGN3, GPR137B,
DOK7, NUAK2, PTP4A3, TRAPPC3, SEPHS2, ABCG1, EZR, PSMD9, PDE1B, HABP2, EPHX1, ARHGEF18, UPF2, KLHL26, TMEM35A, RTL8C, WNT6, GABRD, MAPK8IP3, APH1B, ZDHHC13, IGFBP3, TTC13, TMEM184B, ARHGDIG,
TREM2, SCYL3, BIN3, IQGAP1, IGFALS, DUX4, INTS12, EFNA3, ZNF629, H2AC7, MORN1, FBXL15, FASTKD5, SCPEP1, MUC3B, HSD17B14, RB1CC1, NCDN, APBB3, GRINA, ABHD17A, ADGRG2, KATNIP, TBPL1, FSTL1,
ATP6V1C1, IL18BP, NCAPD2, ICAM5, RNF40, KIFC3, GET3, TTC1, WLS, RAB3A, IRF8, CSPP1, ZBTB5, CDC20, ZNF696, IL11RA, GNA11, MTERF3, CDK2AP2, ARHGAP25, TIPARP, UEVLD, PCDH1, ETV7, GSTM2,
ZNG1A, ELMO3, ZMYM1, KIFBP, CYP11B2, DPF1, CCDC28A, CRABP2, ACTR5, ERCC2, ZER1, GNS, IRF7, PPP2R5B, ARHGAP33, IFNAR1, ZKSCAN5, UBE2W, CAV2, TRAPPC14, EML1, PICK1, TNFSF10, SLC27A6, OSGIN1,
BCAM, CDC37, MRNIP, PARP6, OGA, DHX58, DDX60, HABP4, TRNAU1AP, SLC22A17, UBTD1, PARG, BCCIP, PIGQ, BBS4, NUP133, HIBCH, EFNB1, PXMP4, TCEAL9, ATP11B, CSNK1G1, RIGI, NCALD, DYNC2I1,
TNFRSF13B, TAOK2, PPP2R5A, CHST8, ACTR6, ATP6V0A1, GJA1, ARL4D, SNIP1, MAGEH1, IL10RB, CAP1, CERS4, DDN, WBP1L, ARVCF, USP20, MAPK4, EDC3, EXOC2, ZBTB7B, ICAM1, IER2, ACOT7, LDHC,
DNAJA3, ARHGEF3, PLCH2, KLK1, PFKFB3, CEP131, GLO1, SLC2A5, RBM6, RRAGC, PLP2, KIAA1614, NKAIN1, GM2A, CD2BP2, TNFSF14, PDLIM7, ZKSCAN4, RASAL2, DDB2, CYTH3, ROBO3, GSTM4, PLA2G7, SLC1A3,
MOSPD1, SLC13A2, ZNF394, TCTA, HPS5, SLC46A3, SMPD3, FRS2, TBC1D15, KCTD2, RIDA, KLHL7, ADGRD2, NXPH4, CLDN3, RNF167, STUB1, KIAA0040, ZNF212, NGF, ZNF224, IGF1R, PWWP3A, UBE2Q1, IL1B,
DOCK3, SPARCL1, SLC27A3, SYT12, CRK, INTS8, UBE2H, EHBP1L1, TMEM41B, ASCL1, TBC1D31, OSTM1, FAM131A, ESM1, TP53BP1, ZMIZ2, GBA1, SGMS1, SH3BP1, LRCH4, DAG1, FURIN, EML2, TOMM40, MMP23B,
HEXIM1, PMM1, MARK4, ZNF500, FUT1, LTBP4, CDH15, AGPAT4, RAP1B, ARHGAP35, ERI3, KDM5A, GNB1L, KCNK3, ETS1, SIRT7, FIG4, CRYM, RASGRP2, GADD45B, CARD10, ITGA7, LY6H, LDB2, FAM110D,
FYN, KXD1, SERPINB9, CSRP1, ATG101, CAND2, ATP6V0D1, MEF2D, DOK1, CRYZL1, CYB561, RNF13, TMUB2, OPLAH, ZNF34, CA2, SAMD9, GTF2H4, DNAJC24, USP15, RUBCN, AHDC1, GAS6, HTD2, AP5Z1,
PINK1, ALKBH4, AAGAB, RNF170, ADRA2B, DCTN3, CAV1, HTATIP2, TERF1, TMEM259, RBM12B, KCNMB4, SLC12A9, PALLD, JUN, OPTN, SYF2, SLC33A1, ANGPT2, IQCE, FAM32A, SSTR5, LIMA1, RAB4A, CBX6,
KLF7, TES, RHOF, HCK, HSF4, DNAL4, SAP30L, CDC42EP3, FANCE, TGM1, ADIPOR1, HPCA, RAC2, STX12, METTL2A, BCAS4, ZNF444, SQSTM1, CDK8, SAP130, ETV5, LOC127933115, TAF1C, MRPS10, SNTA1,
DZANK1, FBXO9, ABCG4, GSDMD, PCSK5, PJA1, LMF1, RASL12, ALKBH1, YIPF3, SREK1IP1, MYLIP, TAX1BP1, IFT27, ADRA2C, STX6, ANKMY2, APOBEC3G, NUCB2, RUSF1, METTL25B, OTUD3, USP8, IFT140, IER5,
SCARA3, TJP3, CDIPT, ATOSB, LTB4R, DUSP14, SMARCD3, CACTIN, SEC24C, LRRC42, ASCC1, BCKDK, IFT70A, NTRK1, DGCR2, RARA, IFIT1, ASAP3, ACAD10, CALCOCO2, SALL2, FUT7, TUT1, SRGN, USB1,
DOK4, PKD1, VAMP4, KANK3, ULBP2, DDX49, TMEM132A, TDRD7, TPMT, MTMR14, DGAT1, STX5, DHX57, HERC1, SCNN1D, DNMT3A, ISG20L2, MYO5A, TUBB4A, ATP6V1H, LPCAT1, ZNF589, HCFC1R1, TARS2, FBXL18,
SYNPO, KIFAP3

Decreased expression (650):
ETFB, SLC5A6, HMGA2, PSMG1, PGM1, KEAP1, PLOD3, TLCD3A, PCCB, PCNA, ADI1, SLC35F2, RPIA, RPS4Y1, STAP2, UBE2C, FOSL1, CNDP2, CCDC86, RRAGA, TIMM9, CDKN1B, DERA, NFKBIA, CD320,
CCNA2, SUV39H1, FIS1, CRYZ, LOC124907782, TCERG1, PLK1, CDK4, DSG2, DCTD, TATDN2, PROS1, TRIB3, MAPK13, HEATR1, PCBD1, MRPS16, PPP2R3C, SLC25A13, FBXO7, LRRC41, GNAS, BDH1, PCK2, PLEKHJ1,
GLOD4, SOAT2, POLE2, ITGB5, ECH1, CRELD2, TMEM109, ZW10, ACOD1, ANXA7, LSM6, SPAG7, ENOPH1, PHF2, SACM1L, TCTN1, POLR2I, MRPL12, ASGR2, ACOT2, F5, RAP1GAP, ITIH2, SENP6, SLC7A5,
B4GAT1, FAIM, PAICS, TSPAN4, ASPSCR1, NNT, NUP85, TM9SF3, GTPBP8, CTSL, DCK, ATF5, SUMO4, LPGAT1, TMEM97, MYBL2, APOA2, USP22, IARS2, IGF2BP2, AGMAT, STAMBP, C5, ST6GALNAC2, CASP7,
RBFA, AURKB, CDK1, ISOC1, GDF15, DDX3Y, FHL2, PGAM4, ICAM3, PPARG, EXOSC8, AHSG, CCNB1, KLHL21, AMBP, MELK, TPM1, SYPL1, ATIC, DECR1, PUF60, GTF2H5, ERBB3, SEC23A, FXN,
APOH, FOXM1, SRMS, GNPDA1, SSUH2, GAS2, ANP32B, HJURP, TSPAN6, MICALL1, CNPY3, ZFY, PMF1-BGLAP, CPNE2, TF, SREK1, LMNB1, PTER, LSM5, SOX4, IPO5, MRPL3, IFRD2, SERPINA7, TIMCC,
MGST2, ADSS2, POLE, ZMYND11, NSMAF, BNIP3, NCK2, ZBED1, CDK2AP1, CMPK1, CHEK1, PFKL, VGLL4, IGFBP1, NCAPH, UBE2E1, ZNF274, SNRPG, HTR1F, TMED5, CPB2, MRPS2, S100A4, LYRM1, DCPS,
HMGCS1, PSMA3, FBF1, WDR12, CCT6A, PSMB10, GBE1, SNRPA, GPN1, GTPBP6, PPP1R8, ORM2, HPD, RELN, SCCPDH, CNIH1, CCR8, NDUFB2, OXA1L, SNX17, NUDT15, ERO1A, GFPT1, CD99, GNG5,
SRPX, RBP4, SLC20A1, ZNF586, UFC1, CHPT1, UBA2, IARS1, SSBP1, ATRAID, SERPIND1, ALDH5A1, MMP8, TRIP13, VRK2, ACYP2, ELOVL2, RFC3, SLC35B1, GTSE1, C1QBP, PYCR1, LANCL2, MAPK1IP1L, CLN6,
MLH1, MATN3, NUP88, CSE1L, SELL, GALE, MCM5, MARCKSL1, MRPL19, APOB, RXRG, DTL, NIT2, POLK, SPAG4, RAD23B, CTPS2, CASD1, MXRA8, TBL1Y, UGT2B10, ZBTB38, AKR1D1, S100A13, DEPDC1,
MCF2L, ENOSF1, HMGB1, NENF, MYO19, DUS1L, SLC27A5, RIOX2, RRP12, AIMP2, TLE1, DAZAP1, MRPS7, BCLAF1, UTP20, ASB9, ARPC3, ASGR1, GINS2, CYP1A1, CNNM3, MTARC1, ALDH18A1, MTF2, NUP54,
RPH3AL, SERPINA1, G3BP1, SMN2, IBTK, HEBP1, TTLL4, WDR77, RBX1, ELOF1, HSPE1, XIAP, SPTAN1, LRIG1, COA3, ANKRD44, SERPINC1, NME1, CTDNEP1, CARS2, PROSER1, TXLNA, RPS6KA3, WEE1, NME2,
SKA1, CPNE1, ENDOG, ADSL, BTN1A1, ANKH, THOC1, PCBP1, PTPN3, PNO1, ZFP30, HSPD1, KDM5D, IDE, ADORA2B, VIL1, CHD1, SLC2A1, TOP2B, DIMT1, FBXO5, ADH6, RTCA, ALG5, PARVB,
MBL2, PIH1D1, MRPL35, MTA1, MTHFD2, HGD, CHFR, GPR35, SH3TC1, PXMP2, DARS1, KLHL29, DCLRE1C, PTCD3, CDC25A, FDFT1, MORF4L1, MED4, NR2F6, SH3TC2, SEPHS1, EPS8L3, SLC25A2, DCAF17, WDR7,
FAM216A, HDAC2, AURKA, TCOF1, SARS2, CHRM5, DHFR, DKK1, SSH1, A1CF, LRRC61, TTF2, DUSP9, CYP1A2, KPNA3, CYTL1, RBM7, HSD17B2, REEP5, EIF2B4, NME4, TIA1, RYR3, SYNCRIP, TIMM8B,
USP9Y, CCDC15, EI24, CDC50A, SP3, PTPRK, LAGE3, ITGAE, MRPL23, PDCD5, SRSF2, CHAF1B, PIGZ, ITPA, SIRPG, CCT7, HMBS, PPP1R14B, MRPL39, FCN1, SNRPE, TMEM214, SERPINA10, FANCI, ABL1,
LDHD, TNPO1, VDAC1, NUBP2, TEAD4, CNPY2, ACSL6, DICER1, ITGB1BP1, RCC1L, RPN1, SLC25A10, WSB2, NOP14, GSTO1, KRT13, RBBP4, HNRNPDL, PARP2, HMGCR, LONRF3, TIMELESS, SERPINF1, OTUD4, TFDP1,
ATP7B, S100B, KYAT3, QPRT, ERBB2, PFKFB1, HNRNPA2B1, OR2S2, KRCC1, GTF3A, CHAF1A, HNRNPK, MRPS33, SPRY2, MORC3, LSM7, SLC43A1, NIPSNAP3B, ATXN10, TSHB, COLEC10, SETMAR, HNRNPD, KANK1, GCN1,
MBNL1, S100A9, MUC5AC, UFL1, EGF, SLC5A7, HACD1, NFKB1, SNX5, DNAJC5, CASC3, CAPZA1, HEBP2, MAPKAPK5, SCRN1, PRMT1, TRIM66, BPNT1, NEK3, CA5A, PGC, LOC100652777, RPS27L, TYMS, KCNE2,
BIRC5, ABCE1, TMEM43, UBE2E3, MGMT, AASDHPPT, ANKRD17, EPB41L4B, MPDU1, EMILIN2, MZT2A, COMMD10, SMYD5, USP39, BAZ1A, PDLIM1, PIP4K2B, TTC19, SRPX2, ELSPBP1, WDR43, KIF14, PREX2, ZWINT, SRSF3,
RAN, PROX1, DHRS2, CYP2C19, ZCCHC8, CRTAP, STEAP3, DNAJC9, TNFRSF8, RPL10L, ANKRD34C, EWSR1, GML, UGT2B28, MBNL3, ABCG5, ANAPC1, TOMM34, SRC, NFU1, DPP3, KIF4A, CCL15, SAA4, CYP3A43,
RWDD2B, HNRNPA3, ECPAS, RNF144A, SOX5, MAPK6, MRPS27, CX3CL1, DCT, COCH, LSM3, STEAP1, PFAS, CLEC4E, ACTR10, SMAGP, TGFBR2, MEX3C, PDE3B, TBL1X, PDGFA, NDUFV2, USP11, PTX3, SLC27A2,
EML4, GPR15, FXYD3, TMED1, ATP5PF, ANK1, CCNT2, MAGEA10, COL18A1, CCDC177, CRLF1, SLC5A4, DKC1, GPR19, SMIM10L1, ACSS3, CCL16, SRSF7, G6PC3, MAP3K11, NETO2, KIF15, THYN1, PARP4, CFP,
IL21, ZC3H13, GRB10, PDIA5, BPIFA1, CZIB, SF3A3, SHCBP1, PRRC1, TNFRSF21, PDE10A, NID1, EDF1, ACOX1, NFE2L2, PRNP, SLCO1A2, ERH, FGFR4, FN1, RBM26, APOE, NINL, TIMM13, MCM10,
CTSE, ZIM2, FGF23, FLOT2, NAA15, LOC124907012, KIF11, PATZ1, PRDM13, FGA, HTR2C, DYNLL1, MAD2L1, RPS5, MIA, EPCAM, SLC17A9, ZMYND8, PSMD10, PTPN20, CYP20A1, GJD2, TMEM258, SIRPB1, F9,
MSANTD2, DUSP3, COMT, UBASH3A, CHURC1-FNTB, CDK5R1, RPLP0, NCOR1, SLC25A15, FKBP3, XYLB, SGPP2, SPIN2B, RPS18, CCL19, PLCB4, THOC7, OR5I1, TAS2R4, RUNX2, PUM2, SGCG, RPL41, COX7A2, MPO
